Dna Hypomethylation Hybrid Aicardi-Goutières GSE57353 2
Homo sapiens, Enrichr library RNAseq Automatic GEO Signatures Human

Study: GSE57353
Set type: genes differentially expressed between conditions of a GEO RNA-seq study

Up-regulated or higher (250):
ABHD14B, AC011043.1, AC027612.6, ACAA2, ADA, ADAM12, ADAM19, ADD2, ADM2, ADRA2C, AFAP1L1, ALAS1, ALDH2, ALX1, ANP32B, ANXA2, ANXA7, APBA2, APBB1IP, ASNS, ASNSP1, ATOH8, ATP8A2, BAALC, BASP1,
BAZ1B, BCAT1, BCL11B, BDKRB1, BFAR, BRD7, C1orf54, C1QTNF6, CADPS, CCDC8, CD163L1, CDH18, CDH2, CDIN1, CDIPTOSP, CDK4, CDKN2A, CEMP1, CENPN, CENPW, CERS1, CHAF1A, CHST11, CLTRN, CLUH,
CNDP2, COL4A1, COL8A1, COX5A, CPEB1, CPNE7, CSMD2, CSTA, CTHRC1, CZIB, DCBLD1, DDX11, DGAT2, DISP2, DKK1, DNAJC12, DOK5, DPF3, DUT, EHD4, EIF2S2, EIF2S3B, ELFN2, EPHB2, EPRS1,
ETFB, EZH2, FAM156B, FAM74A4, FBN2, FCRLA, FCRLB, FGD6, FHL2, FKBP9P1, FLT1, FOXF1, FOXL1, G6PC1, GABRB3, GARS1, GATA2, GATA6, GLIPR2, GLRX, GPAT2, GPX7, GSTT1, GTF2H2C_2, H1-9P,
H3-3B, HCLS1, HMGB2, HMGN2, HOXA5, HOXA7, HRCT1, HS3ST3A1, HSPA9, HYDIN2, ID1, ID3, IFI30, IGF2BP1, IGFBP3, IL1B, ITGA5, KAZALD1, KIF26B, KLHDC7B, KRT14, KRT16, LGR4, LILRB3, LOC102724560,
LXN, LZTS1, MAB21L1, MAP3K7CL, MAP4K1, MARVELD2, MC2R, MCAM, MCM6, MCTP1, MCUB, METRN, MGST1, MMP23A, MSC, MTHFD2, NDN, NEFH, NEURL1, NOS3, NPIPB15, NPR3, NREP, OAF, ODC1,
P3H4, P4HA2, P4HA3, PABPC4L, PAMR1, PCK2, PCSK1, PCYOX1L, PI16, PIANP, PIGS, PITRM1, PLAUR, PLGRKT, PLIN2, POPDC3, POSTN, PPDPF, PPIC, PRDM16, PRPH2, PSAT1, PSG4, PSMA5, PSMC1P1,
PSPH, RAB33A, RAB39B, RAC2, RAN, RANBP17, RASIP1, RGS20, RHBDF2, RHOB, RMI2, RP11-1223D19.1, RP11-288E14.2, RP11-354K4.1, RP11-44M6.3, RPF2, RPL5, RPL9, RPLP2, RPS16P9, RPS26P6, RRM1, S100A11, SCARA3, SCG5,
SEL1L3, SERF1A, SERPINB6, SHISA2, SHMT2, SIX1, SLC1A4, SLC38A6, SLC38A7, SMS, SMYD2, SMYD3, SOBP, SPARC, SPESP1, SSBP1, SYN1, TBC1D7, TCF7, TENM3, TGFBI, TIMP1, TIPE3, TLCD3A, TOMM5,
TPM1, TREML3P, TRIB3, TRIM61, TRPC4, TTI1, TUBA1B, TUBA1C, TUBB2A, TUBB3, TUSC3, TXN, UCHL1, ULK4, ULK4P1, VAC14, VAT1L, VEGFC, WARS1, YARS1, YWHAH, ZNF280B, ZNF391, ZNF442, ZNF492

Down-regulated or lower (250):
A2M, ABCB1, ABCB4, AC009237.17, AC009238.7, AC010980.2, AC027682.1, AC097374.2, AC138035.3, AC145212.1, AC145212.2, AC244489.1, AC255093.2, ADAM22, ADGRF5, ADGRL3, AKAP6, ALDH3A1, ALX4, AMOT, ANKRD29, AP001425.14, APELA, APOL1, APOLD1,
AQP1, AQP9, ARFGEF3, ARHGEF28, ASIC2, ATP8A1, ATRNL1, AVPR1A, AXDND1, BHMT2, C10orf105, C22orf42, C8orf34, CASK, CAVIN2, CCDC85A, CD14, CDO1, CFAP91, CHODL, CHST15, CLDN1, CLEC12A, CLEC12B, CLEC1B,
CLEC2A, CLEC2B, CLSTN2, CMTM8, CNTN1, COL23A1, COL27A1, COL4A3, COL4A5, COL7A1, COMP, CPNE8, CRELD1, CSF2RB, CSRNP3, CYP39A1, DAPK1, DDX11L1, DDX43, DIO2, DRD1, DSCR8, DUSP4, EEF1GP1, EID3,
EMB, EMBP1, EPDR1, ERMN, EYA4, FBXL2, FBXO39, FGF18, FGFR2, FPGT-TNNI3K, FSTL5, GALNT3, GCK, GNAZ, GPR155, GPR37, GPR88, GREB1L, GRID1, GRIK2, GRIN3A, GRIP1, GSTT2, GSTT2B, GYG2,
H1-0, HCG4P5, HOATZ, HOXA13, HPSE2, HRH2, HUNK, IGFBP2, INHBB, IRX6, ITGA8, ITGA9, JAM2, KCNA3, KCNA4, KCNB2, KCNH8, KCNK1, KCNMB2, KIAA0040, KIAA1671, KIF13B, KIF5C, KLRF1, KLRF2,
LAPTM5, LGR5, LRATD2, LUZP2, LY75, LY75-CD302, LYN, LYPD6, MAB21L2, MAF, MAOA, MARK1, MATCAP2, MEGF10, MEOX2, MFRP, MST1R, MSX2, MTCO1P12, MTND5P12, MTUS1, MUC20P1, MXRA5Y, MYH1, MYO1H,
MYOC, MYOM1, N4BP2L1, NANOS1, NBPF13P, NLGN4X, NOD2, NPIPA8, NPTX2, NRXN2, NTF3, NYAP1, OPN3, P2RX6, PAPSS1, PAX3, PAX8, PCDH19, PCDHGB7, PFKFB3, PGR, PHACTR3, PIEZO2, PLXNB3, PMEPA1,
PMS2P6, PNPLA3, PPFIA4, PPP4R4, PREX2, PRKAA2, PRSS51, PTPRE, PTPRO, RAI2, RAPGEF3, RAPGEF4, RAPGEF5, RASGEF1A, RBM46, RIMS1, RNF175, ROCK1P1, RP11-159J3.1, RP11-195E2.1, RP11-325P15.1, RP11-415I12.2, RP11-481H12.1, RP13-1032I1.10, RPL23AP21,
RSPO4, RUNX3, SAMD5, SCN3A, SEMA4D, SERTAD4, SFRP4, SHC2, SHOX, SHROOM2, SLC16A4, SLC24A3, SLC2A5, SLC47A1, SLC4A3, SLITRK6, SMOC2, SPATA20P1, SRD5A2, ST6GAL1, ST8SIA2, STARD8, STEAP4, STMN2, STON1-GTF2A1L,
SYNGR2, SYNPO, SYNPO2, TAS1R1, TBX20, TDRD6, TEKT4P2, TFAP2A, TLR4, TM4SF20, TMEM132D, TMEM150C, TMEM255A, TMEM255B, TNNC1, TSHR, TSPAN8, UBE2QL1, UGT3A2, VIT, VWDE, WWC3, XXBAC-BCX105D18.9, ZFPM2, ZNF704
